# Anastrozole_MIA PaCa-2

Organism: Homo sapiens
Source: Harmonizome dataset Tahoe Therapeutics Tahoe 100M Perturbation Atlas
Set type: drug perturbation
Association: gene-drug perturbation associations by differential expression of gene following drug perturbation
Measurement: gene expression by RNA-seq

Anastrozole perturbation in MIA PaCa-2 cell line (Tahoe Therapeutics)

Increased expression (100):
DST PSD3 CAPRIN2 WWTR1 ERRFI1 MT2A BCAR3 FMNL2 BIRC3 HSP90AB1 MYH9 MACF1 ANGPTL4 BNIP3L RUNX1 SRRM2 ZBTB38 SPTAN1 SLC38A2 CFLAR ITGB1 HOMER1 NPAS2 CXCL8 KTN1
TMSB4X JUN PLK2 PLEC PYGL ZSWIM6 SQSTM1 HSP90AA1 HSPA8 PPP1R15A NCEH1 HNRNPA2B1 VCL SLC4A7 RPS12 RERE RPL3 GCLM PRELID2 AREG NEK10 TPI1 RCOR1 MCL1 ITPR3
HIVEP3 RPS2 CMIP PLEKHA4 SPAG9 PDE10A EIF2AK2 HIVEP2 SLC20A1 EZR APLP2 SVIL PMEPA1 NT5E EIF4G1 ASAP2 DSCAM SMAD3 ATP2B4 ENO1 KMT2E SP100 TPM3 BICD1 RPS18
HSPD1 PKM SDC4 PHLDA1 IGF2BP2 IFIT1 DDX41 BRD2 SYAP1 STAT1 B2M DNAJB1 INTS6 DNAJC5 SYNE2 RFFL USP12 EREG LOC112694756 SDCCAG8 IER2 RNF213 F2R CSNK1A1 ADAR

Decreased expression (100):
- GAPDH (glyceraldehyde-3-phosphate dehydrogenase)
- VIM (vimentin)
- DLG1 (discs large MAGUK scaffold protein 1)
- HSPA5 (heat shock protein family A (Hsp70) member 5)
- SRGAP1 (SLIT-ROBO Rho GTPase activating protein 1)
- RAI1 (retinoic acid induced 1)
- PTMA (prothymosin alpha)
- EFNA5 (ephrin A5)
- TMSB10 (thymosin beta 10)
- GPRC5A (G protein-coupled receptor class C group 5 member A)
- HMGA1 (high mobility group AT-hook 1)
- CADM2 (cell adhesion molecule 2)
- SEMA3A (semaphorin 3A)
- SEMA3C (semaphorin 3C)
- TNS3 (tensin 3)
- IMMP2L (inner mitochondrial membrane peptidase subunit 2)
- WSB1 (WD repeat and SOCS box containing 1)
- ZMYND8 (zinc finger MYND-type containing 8)
- TANC2 (tetratricopeptide repeat, ankyrin repeat and coiled-coil containing 2)
- IL1RAPL1 (interleukin 1 receptor accessory protein like 1)
- RPL35A (ribosomal protein L35a)
- RPS24 (ribosomal protein S24)
- FTH1 (ferritin heavy chain 1)
- KHDRBS1 (KH RNA binding domain containing, signal transduction associated 1)
- CFAP299 (cilia and flagella associated protein 299)
- SERPINE1 (serpin family E member 1)
- BRWD1 (bromodomain and WD repeat domain containing 1)
- APP (amyloid beta precursor protein)
- CSMD3 (CUB and Sushi multiple domains 3)
- TMEM123 (transmembrane protein 123)
- BIRC6 (baculoviral IAP repeat containing 6)
- GARS1 (glycyl-tRNA synthetase 1)
- SCD (stearoyl-CoA desaturase)
- ZNF292 (zinc finger protein 292)
- RBM25 (RNA binding motif protein 25)
- PPP2R2A (protein phosphatase 2 regulatory subunit Balpha)
- SLC25A36 (solute carrier family 25 member 36)
- DOCK11 (dedicator of cytokinesis 11)
- GSK3B (glycogen synthase kinase 3 beta)
- WARS1 (tryptophanyl-tRNA synthetase 1)
- EHBP1 (EH domain binding protein 1)
- THOC2 (THO complex subunit 2)
- ZMYM2 (zinc finger MYM-type containing 2)
- KPNB1 (karyopherin subunit beta 1)
- GCNT2 (glucosaminyl (N-acetyl) transferase 2 (I blood group))
- PUM2 (pumilio RNA binding family member 2)
- ANKRD28 (ankyrin repeat domain 28)
- PAN3 (poly(A) specific ribonuclease subunit PAN3)
- EPB41 (erythrocyte membrane protein band 4.1)
- MAP3K2 (mitogen-activated protein kinase kinase kinase 2)
- PRKRIP1 (PRKR interacting protein 1)
- POTEF (POTE ankyrin domain family member F)
- TTC28 (tetratricopeptide repeat domain 28)
- PAFAH1B1 (platelet activating factor acetylhydrolase 1b regulatory subunit 1)
- TNFRSF10D (TNF receptor superfamily member 10d)
- OLA1 (Obg like ATPase 1)
- TAF1D (TATA-box binding protein associated factor, RNA polymerase I subunit D)
- SBF2 (SET binding factor 2)
- ANKHD1 (ankyrin repeat and KH domain containing 1)
- URI1 (URI1 prefoldin like chaperone)
- DDX17 (DEAD-box helicase 17)
- CFDP1 (chromatin remodeling protein CFDP1)
- NOP58 (NOP58 ribonucleoprotein)
- EPHA4 (EPH receptor A4)
- MIB1 (MIB E3 ubiquitin protein ligase 1)
- NPEPPS (aminopeptidase puromycin sensitive)
- CENPF (centromere protein F)
- ARID4B (AT-rich interaction domain 4B)
- TAPBP (TAP binding protein)
- BSG (basigin (Ok blood group))
- AMBRA1 (autophagy and beclin 1 regulator 1)
- SINHCAF (SIN3-HDAC complex associated factor)
- CELF1 (CUGBP Elav-like family member 1)
- RAB27B (RAB27B, member RAS oncogene family)
- RLF (RLF zinc finger)
- RASSF8 (Ras association domain family member 8)
- ZFR (zinc finger RNA binding protein)
- RPL28 (ribosomal protein L28)
- EPS15 (epidermal growth factor receptor pathway substrate 15)
- OSMR (oncostatin M receptor)
- RPL38 (ribosomal protein L38)
- CANX (calnexin)
- FLNB (filamin B)
- SRGN (serglycin)
- HSPG2 (heparan sulfate proteoglycan 2)
- SBNO1 (strawberry notch homolog 1)
- COL5A2 (collagen type V alpha 2 chain)
- WDR45B (WD repeat domain 45B)
- CNOT2 (CCR4-NOT transcription complex subunit 2)
- LRRC49 (leucine rich repeat containing 49)
- XPO7 (exportin 7)
- STRN3 (striatin 3)
- PATJ (PATJ crumbs cell polarity complex component)
- CAPNS1 (calpain small subunit 1)
- PTK2 (protein tyrosine kinase 2)
- EXOC4 (exocyst complex component 4)
- MARCHF6 (membrane associated ring-CH-type finger 6)
- TNFRSF10B (TNF receptor superfamily member 10b)
- ANXA2 (annexin A2)
- UBE2D2 (ubiquitin conjugating enzyme E2 D2)
